Gene list: BRD-K30516885
Species: Homo sapiens
Database: Harmonizome dataset LINCS L1000 CMAP Chemical Perturbation Consensus Signatures
Set type: small molecule perturbation
Association: gene-small molecule associations by differential expression of gene following small molecule perturbation
Measurement: gene expression by L1000 assay

Increased expression (8):
- E2F2 (E2F transcription factor 2)
- DEDD (death effector domain containing)
- CGREF1 (cell growth regulator with EF-hand domain 1)
- TAGLN3 (transgelin 3)
- TAAR5 (trace amine associated receptor 5)
- RFC5 (replication factor C subunit 5)
- CCNP (cyclin P)
- AARSD1 (alanyl-tRNA synthetase domain containing 1)

Decreased expression (5):
- DNAJA3 (DnaJ heat shock protein family (Hsp40) member A3)
- OSTM1 (osteoclastogenesis associated transmembrane protein 1)
- LYVE1 (lymphatic vessel endothelial hyaluronan receptor 1)
- ZZEF1 (zinc finger ZZ-type and EF-hand domain containing 1)
- CEP350 (centrosomal protein 350)
